Gene list: BRD-K21784579
Species: Homo sapiens
Database: Harmonizome dataset LINCS L1000 CMAP Chemical Perturbation Consensus Signatures
Set type: small molecule perturbation
Association: gene-small molecule associations by differential expression of gene following small molecule perturbation
Measurement: gene expression by L1000 assay

Increased expression (174):
IL33, NPEPPS, CREBZF, BPTF, CTSC, TNFSF10, RAB9A, MED13, SFRP1, CSF2RB, KCNJ16, RBMS1, PARP4, ERAP2, XPC, MMP7, DHX35, INCENP, CTSH, TASOR, SLC16A4, KCTD14, TAF1D, TMEM43, ACP6,
CHD4, MITF, EVC, RIN2, ANKRD17, TRAF1, ESR1, DCSTAMP, PTPRC, ATP1B1, CYP24A1, ZBTB1, SLC25A38, PAXBP1, PAQR6, PHC1, HLA-DRB1, STAU1, GOLGA8A, TYMS, STX16, UCHL1, ZNF384, S100B, CCL22,
CDH3, MFHAS1, PNMA8A, ZBTB38, KAT2A, IFIH1, MED17, IL17RA, PTPRM, SCAF8, PPP2R3A, ABCA1, B4GALT5, FNBP4, PLAU, MOXD1, TPCN1, NCK1, GSPT2, HOXA11, CFAP70, CHST4, LRP2, SALL1, SSH1,
FUZ, SNX27, LPXN, DLG5, EIF6, METTL3, RFX5, RPL23AP32, ATXN7, KMT2A, PGM1, SLC13A3, GCLM, TNC, HOXB7, AKAP8, LDHB, SLAMF1, GPNMB, CD53, PPP4R3A, TUT4, SEC31B, ERCC3, AMBRA1,
RPL5, SMG8, EDEM1, CMAHP, SLCO2B1, HMGB3, RPS17, TFPI2, GGT5, ZNF516, PTPN12, FGF1, EPS8, ZNF224, CEP350, TCTN3, CLK4, TULP3, JUN, TBC1D2B, CD84, MERTK, PRMT2, ZNF22, EFEMP2,
MYLIP, MEOX2, PCLAF, LAMC1, ADNP, BMP1, SHMT1, PUM1, ETV5, OSMR, CES3, PLTP, ITGA4, ANKRD10, GPR157, COBL, USP16, ITK, PSMD11, CEBPD, AASDHPPT, ALOX5AP, HLA-DOB, HERC2, FGD6,
SKAP1, SATB1, ATG14, RHBDF1, RAB38, CCR2, SNTB2, CCN3, TFDP1, DCBLD2, KAT7, BIRC3, TIAL1, FNBP1, BNC2, ATXN2, TRIO, CTDP1, PARD3, HTR2B, CCL19, ITGA3, CRYGB, HOXB6

Decreased expression (221):
KIF5C, ESM1, LYPD3, CCDC92, PDS5B, HOXD3, SLC30A4, NADK, CYB5R1, TMEM127, GADD45G, STOML1, DUSP9, HOXB13, SUSD4, ABAT, ABCG5, H2AC6, HAX1, REEP1, NR0B2, ACTL6A, TFRC, ASGR1, AGXT,
GABRA3, C4BPB, RNF5, GNG4, PPM1E, SMCO4, SRY, PROC, MRPS10, CLPB, TMPRSS2, F2, EIF4E, COLGALT1, MIA3, ASGR2, KPTN, B3GALT2, ACP3, HAS1, KRT12, TMEM268, HSPBAP1, ARHGAP28, TSPAN13,
BORCS8, SLC30A10, TOM1, CRIPT, RBFOX1, APOB, GATA4, AFP, ARL15, GAS2, APOC3, KIF1A, PSPH, TREM1, CLGN, CRIP2, SOAT2, TMEM8B, ZNF813, TMPRSS4, FXYD7, INHBE, TIMM17B, TMSB15A, POPDC3,
ZDHHC8BP, PAK2, PYGM, GMPPA, MTTP, CRISP2, ZFP69B, EDDM3A, CUX2, PKP1, CCDC134, NRTN, HIRIP3, SFMBT1, TRIM36, AHSG, TRAPPC8, CNPY3, NKX3-1, SH3BGR, TMEM38B, MKKS, REXO5, TDRD1, NAGK,
SARS1, ZFR2, CFHR5, C8G, GGPS1, SH3TC1, TRA2B, ANGPT2, MIR600HG, PRM2, CRCT1, KLK2, TM4SF5, TGM3, MB, HTR7, GLB1, TAGLN, FGF21, TOLLIP, AMBP, KLK3, NAPA, YIPF4, CHRND,
PCYOX1L, HIF1AN, PPP2R3B, ANGPTL8, SCARB1, MED7, CCK, POLR3F, DEFB126, SERPINC1, IFRD1, GHRH, PRM1, MAT1A, IL36A, KAT8, H2BC17, ZBTB48, APOA2, CCDC70, PPP4R3B, CREB3, CMC2, LILRP2, APOBEC3A,
ZSCAN12, GPC3, SMG7-AS1, NCBP2, PODXL2, RFPL1S, PAK1IP1, SLC38A4, RNF25, TLX3, ZNF177, UBE2D3, OTUD7B, PAGE1, TNP1, ADRB1, CKM, ANTXR1, TMEM184C, RAP1GDS1, DNTT, CA3, ZNF331, KLHDC3, RBMXL2,
PWWP3A, TTLL12, MED20, PCYT2, LMAN2L, MYT1L, ABCA11P, INTS12, LMBR1L, GLP2R, SELENOW, ATP6V0D1, CPB2, LDB3, SPOUT1, CACNG4, HSPB3, AARSD1, ENG, PJA1, SERPINB8, AVPR1A, ASIP, SLC11A1, DGKB,
CRYBA2, DNASE1, RIMS3, MAPRE3, TGM1, CSRP3, MRPS18C, APOA1, EIF4EBP1, TESK1, PRKACA, ETFB, GFRA2, KRT4, ASCC2, NEFH, KRTAP1-1, ERC2, ATP6V0B, CMKLR2, CDKN2B
